# HDAC1-SHRNA4

Organism: Homo sapiens
Source: Enrichr library LINCS L1000 CRISPR KO Consensus Sigs
Set type: genes differentially expressed after knockdown, knockout, mutation or overexpression of the named gene
Resource: https://maayanlab.cloud/sigcom-lincs/#/Download

Up-regulated or higher (246):
AATF, ABCC4, ADIRF, ADM, ADSL, AKR1B1, AMBP, ANGPT1, ANGPTL4, APOLD1, AREG, ARPP21, ASNS, ASPN, AUTS2, AVEN, AXL, BACE2, BASP1, BLVRA, BOP1, C1QA, C1QB, C1R, C1S,
C3, CAMP, CAP2, CBX7, CCDC85B, CD163, CD44, CD74, CEBPB, CERK, CHMP6, CIRBP, CLTB, COASY, COL15A1, COL6A2, CRELD2, CRKL, CSF1R, CSGALNACT1, CTSO, CXCL10, CXCL13, CXCL14, CXCL9,
CYBB, DDIT4, DDX3X, DEFA4, DERA, DLK1, DNAJC4, DRAP1, DSG3, EBNA1BP2, ECPAS, EDNRB, EGLN3, EHBP1L1, EI24, ELK3, ELL2, ETFB, FAM50A, FCGBP, FGB, FGFR3, FGGY, FIS1, FOXO4,
FXR1, FYB1, GAL, GATA3, GBP2, GGT1, GNA11, GNAI1, GNG11, GPC3, GPM6B, HACD1, HDDC2, HLA-DRB1, HLF, HMOX1, HOMER2, HSD17B1, HSD17B6, HSD17B8, HSPB8, HSPD1, IDH2, IGF2BP3, IL27RA,
IL32, IL33R, INHBB, IRF7, ITGA6, ITGB4, ITIH2, JAM3, KCNN3, KRT17, KRT5, KRT6A, KRT6B, LAGE3, LMO3, LRPAP1, LTBP3, MAFB, MALT1, MAP4K4, MAPKAPK5, MAST4, MERTK, MFSD1, MLLT3,
MMP9, MPPED2, MTIF2, MTR, MXRA5, NAA10, NAA40, NANOG, NBR1, NGRN, NLE1, NMRK1, NOP16, NPR3, NTS, NUDT11, NUP62CL, OLFM1, P3H2, PABPC4, PACSIN3, PAIP2B, PANX1, PARP1, PARVB,
PDGFA, PDK4, PDPN, PDZK1, PERP, PEX5, PFKFB3, PGM1, PHKA1, PIP4K2A, PLVAP, POLE2, PPBP, PRAME, PRG2, PRR5, PTK2, PTX3, PWP1, RAB38, RAB40B, RAB4A, RAD51C, RASIP1, RCN1,
REG1A, REG3A, RETREG3, RGS1, RGS20, RGS5, RHOF, ROBO1, RPL39L, RRS1, RUNX3, RYR1, S100A12, SAMM50, SAMSN1, SDC2, SEC63, SELENOP, SERPINA1, SERPINA6, SERPINF1, SERPING1, SF3A2, SGCB, SH3BGR,
SIK1, SLC1A4, SLC25A14, SLC2A5, SLC35F2, SLC39A14, SMC1A, SNAI2, SNAP29, SOX9, SPINK2, SPINK4, ST3GAL5, STC1, SUV39H1, TARBP1, TCEAL1, TCEAL4, TCTN1, TF, TFPI2, TGFA, TGFBI, TICAM1, TIMM13,
TMEM45A, TNIP1, TNS3, TOMM20, TP63, TPBG, TPD52L1, TRAF3IP2, TSC22D3, TXLNA, TXNDC15, UBXN1, USP22, UTP14A, VAMP2, VAMP5, VPS51, WIF1, WNT5B, ZBTB18, ZIC1

Down-regulated or lower (243):
ABCD3, ACOT7, ACOX2, ADD3, ADO, AGFG1, AHR, AKR1A1, ALDH1A1, ALDH1A2, ALDOC, AMIGO2, ANK2, ANKMY2, ANKRD27, ANXA7, APMAP, ARFIP1, ARHGAP1, ARHGAP29, ARL6IP1, ATF2, ATF3, ATG4B, ATP1A1,
ATP6V0B, AZGP1, BMP4, BPIFA1, BZW2, C2CD5, C7, CAND1, CARHSP1, CCN3, CD164, CD46, CD55, CDC42EP3, CDH2, CDK1, CEACAM5, CFAP20, CGRRF1, CHD9, CKAP5, CLDN3, CLSTN1, CNDP2, COPA,
CRABP2, CREB5, CRIP2, CSRP1, CTSK, CYCS, CYP1B1, DAAM1, DAZAP2, DCUN1D4, DDOST, DDX3Y, DEK, DHCR24, DHCR7, DHDDS, DIO1, DNAJB1, DOK5, DPYSL2, DPYSL3, DYNC1I2, EBP, ECHS1, EGR2,
EIF1AY, EIF2AK1, EIF4EBP1, EPHA3, ERG28, ETNK1, FAR2, FN1, GABARAPL2, GABRP, GATA6, GNAI2, GNAS, GNS, GRB10, HBB, HDAC6, HDAC9, HMGCR, HSD17B12, HSPA1A, HSPA6, HSPA8, ICMT, IDH1,
IGFBP2, INAVA, INSIG1, ITM2B, JMJD1C, JPT1, KAZN, KCNN2, KDELR2, KDM3A, KDM5D, KLF6, KMO, KRAS, LAMP5, LBR, LDLR, LEPR, LGALS3BP, LY6E, MAGED1, MAPRE2, MCM2, MED23, MELK,
MFF, MICU1, MPZL1, MRPL57, MRPS35, MSMO1, MTCH2, MTF2, MUC16, MYL12A, MYL12B, NAA15, NADK, NEDD9, NEU1, NINL, NREP, NUP133, NUP93, OAT, OGFOD1, ORC4, PBX1, PCGF2, PDP1,
PDS5A, PDSS2, PEPD, PGD, PIGC, PJA2, PLAT, PLEKHB2, PODXL, POGK, PRDX3, PSAP, PSMD10, PSMG2, PTGIS, QSOX1, RAB11FIP1, RAB32, RAB5IF, RAB6A, RAD21, RAD54B, RAE1, RB1, RDH11,
RNMT, RPRD1A, RPS4Y1, RUFY3, SCD, SCG2, SCG5, SCNN1A, SEC24D, SELENOF, SEMA3A, SERF2, SERPINE2, SFRP1, SFRP4, SH3YL1, SKP1, SLC25A36, SLC37A4, SMCHD1, SNX13, SOS2, SQLE, ST18, STAR,
STAU2, STX3, SULF1, SUN1, SYT17, TAF2, TAGLN, TAGLN2, TARP, TBC1D31, TCF7L1, TGFBR3, TIA1, TMEM165, TMEM176B, TMEM50A, TOP1, TOX3, TPX2, TSPAN13, TSPAN5, TUBB2A, TUBB2B, TXNIP, UBE2C,
UBR4, UQCRFS1, USP9Y, VAPA, VAT1, VPS8, WIPI2, YKT6, ZDHHC6, ZDHHC7, ZFPM2, ZFYVE21, ZNF117, ZNF12, ZNF22, ZNF248, ZNF93, ZWILCH
